Set: CPC006 SW948 6H-b675700.cdx-0.04
Species: Homo sapiens
Database: Enrichr library LINCS L1000 Chem Pert
Set type: genes differentially expressed after treatment with a drug or compound
Resource: https://clue.io/

Up-regulated or higher (104):
- AASS (aminoadipate-semialdehyde synthase)
- ADA (adenosine deaminase)
- ADH5 (alcohol dehydrogenase 5 (class III), chi polypeptide)
- ADRA2A (adrenoceptor alpha 2A)
- AKAP8L (A-kinase anchoring protein 8 like)
- AKAP9 (A-kinase anchoring protein 9)
- ALDOB (aldolase, fructose-bisphosphate B)
- ANKRA2 (ankyrin repeat family A member 2)
- ANKRD12 (ankyrin repeat domain 12)
- ANXA2P1 (annexin A2 pseudogene 1)
- AP1M2 (adaptor related protein complex 1 subunit mu 2)
- APEH (acylaminoacyl-peptide hydrolase)
- APOE (apolipoprotein E)
- ASCC1 (activating signal cointegrator 1 complex subunit 1)
- ATG9A (autophagy related 9A)
- ATP6V1E1 (ATPase H+ transporting V1 subunit E1)
- ATP8A1 (ATPase phospholipid transporting 8A1)
- C11ORF48
- CAPN11 (calpain 11)
- CAPZA2 (capping actin protein of muscle Z-line subunit alpha 2)
- CBLL1 (Cbl proto-oncogene like 1)
- CCL25 (C-C motif chemokine ligand 25)
- CCND1 (cyclin D1)
- CD81 (CD81 molecule)
- CDHR1 (cadherin related family member 1)
- CEP72 (centrosomal protein 72)
- CFH (complement factor H)
- CLN3 (CLN3 lysosomal/endosomal transmembrane protein, battenin)
- COCH (cochlin)
- COL4A3 (collagen type IV alpha 3 chain)
- CREB3L1 (cAMP responsive element binding protein 3 like 1)
- CREM (cAMP responsive element modulator)
- CYP1A2 (cytochrome P450 family 1 subfamily A member 2)
- CYP2W1 (cytochrome P450 family 2 subfamily W member 1)
- DDX28 (DEAD-box helicase 28)
- DDX42 (DEAD-box helicase 42)
- DECR2 (2,4-dienoyl-CoA reductase 2)
- DICER1 (dicer 1, ribonuclease III)
- DNAI2 (dynein axonemal intermediate chain 2)
- DOCK6 (dedicator of cytokinesis 6)
- DVL1 (dishevelled segment polarity protein 1)
- EFEMP2 (EGF-like fibulin extracellular matrix protein 2)
- EHD3 (EH domain containing 3)
- EP300 (EP300 lysine acetyltransferase)
- EPOR (erythropoietin receptor)
- EPS8 (EGFR pathway substrate 8, signaling adaptor)
- ERLIN1 (ER lipid raft associated 1)
- ESR1 (estrogen receptor 1)
- FN1 (fibronectin 1)
- GRK6 (G protein-coupled receptor kinase 6)
- HDC (histidine decarboxylase)
- HEBP1 (heme binding protein 1)
- HEMK1 (HemK methyltransferase 1, mitochondrial release factors N(5)-glutamine)
- HLTF (helicase like transcription factor)
- HOMER2 (homer scaffold protein 2)
- HSP90B1 (heat shock protein 90 beta family member 1)
- HUNK (hormonally up-regulated Neu-associated kinase)
- HUS1 (HUS1 checkpoint clamp component)
- INVS (inversin)
- KBTBD2 (kelch repeat and BTB domain containing 2)
- KCNJ12 (potassium inwardly rectifying channel subfamily J member 12)
- KCNK5 (potassium two pore domain channel subfamily K member 5)
- KIF15 (kinesin family member 15)
- LAP3 (leucine aminopeptidase 3)
- LGI1 (leucine rich glioma inactivated 1)
- LOXL1 (lysyl oxidase like 1)
- LZTS1 (leucine zipper tumor suppressor 1)
- MAP2K2 (mitogen-activated protein kinase kinase 2)
- MEIS3P1 (Meis homeobox 3 pseudogene 1)
- MELK (maternal embryonic leucine zipper kinase)
- MT1G (metallothionein 1G)
- MTMR7 (myotubularin related protein 7)
- MVB12B (multivesicular body subunit 12B)
- NBR1 (NBR1 autophagy cargo receptor)
- NCR3 (natural cytotoxicity triggering receptor 3)
- NPAS2 (neuronal PAS domain protein 2)
- NPBWR2 (neuropeptides B and W receptor 2)
- NTRK2 (neurotrophic receptor tyrosine kinase 2)
- OSBPL7 (oxysterol binding protein like 7)
- P2RY2 (purinergic receptor P2Y2)
- PATJ (PATJ crumbs cell polarity complex component)
- PDLIM4 (PDZ and LIM domain 4)
- PKP3 (plakophilin 3)
- PMP22 (peripheral myelin protein 22)
- POLG2 (DNA polymerase gamma 2, accessory subunit)
- POU3F2 (POU class 3 homeobox 2)
- PPFIBP2 (PPFIB scaffold protein 2)
- PPIA (peptidylprolyl isomerase A)
- PRPF4 (pre-mRNA splicing tri-snRNP complex factor PRPF4)
- PTK2B (protein tyrosine kinase 2 beta)
- RADX (RPA1 related single stranded DNA binding protein, X-linked)
- RBMX (RNA binding motif protein X-linked)
- RBPMS (RNA binding protein, mRNA processing factor)
- RNF34 (ring finger protein 34)
- SYNGR3 (synaptogyrin 3)
- TCF12 (transcription factor 12)
- TFPI (tissue factor pathway inhibitor)
- TRIM13 (tripartite motif containing 13)
- UBQLN2 (ubiquilin 2)
- WASHC3 (WASH complex subunit 3)
- XPNPEP2 (X-prolyl aminopeptidase 2)
- ZNF324 (zinc finger protein 324)
- ZNF468 (zinc finger protein 468)
- ZNF586 (zinc finger protein 586)

Down-regulated or lower (87):
ABCF3, ABHD2, ABHD4, ABHD5, ADM, ADO, AKR1C1, AKT1, ANGEL1, AP3S2, APOBEC1, ARF1, ARID5B, ASPH, ATG3, ATP2A3, ATP6V0A2, ATP6V1D, BAD, BCAT1, BLOC1S1, BMP1, C10orf95, CACNB1, CALY,
CCDC33, CCL5, CD209, CDC25A, CDC42BPA, CDKN2D, CHCHD7, CHIC2, CHKA, CHRNG, CLSTN1, CNTNAP1, COASY, COPB2, CRYZ, CTSD, CUL3, DCPS, DDX3X, DIAPH1, DICER1, DKC1, DTNB, EGFR, EHMT1,
EIF1, ESRRA, EVA1B, FBN1, FEN1, FGFR1, GATA3, GH1, GRB10, GTF2IRD1, HDAC6, HNRNPL, HOOK1, HROB, IQGAP1, MAPKAPK2, MTCL1, NIPSNAP1, NRG1, NRIP1, NUS1P3, OXA1L, PAK6, PIK3R4, PRKACA,
RECK, RUVBL1, SKIC2, SLC25A16, SMNDC1, SPAG7, TGFB2, TIMM17B, TSPAN4, XBP1, ZMYM2, ZNF512B
